Organism: Homo sapiens
Source: Enrichr library Kinase Perturbations from GEO
Set type: genes differentially expressed after knockdown, knockout, mutation or overexpression of the named gene
Resource: http://www.ncbi.nlm.nih.gov/geo/

Up-regulated or higher (300):
GNAI3 UGT2B4 DCAF10 COPB2 DSTN RUNDC1 TADA2B FASTKD2 GPATCH1 LINC00544 NAA35 FAM3C SEC23B MTMR9 ZNF814 SYNPO RPL27 STS DENND4C C5orf22 RHBDD1 ZNF473CR FZD5 ABRAXAS1 KIF1C
RSF1 PHKA2 IBTK ZNF682 LOC643711 UBR3 SLC25A3 ATP11A AGBL3 IL1RAPL1 TNFAIP1 RAPGEF1 ZNRD2-DT SLC25A51 OR10D3 DIPK1A PRAF2 MTF1 VCP DCTD MAP3K12 TXNDC15 MRPL32 ACOT6 PREP
KRAS OTUD7A TBX20 VAPA KMT2A CTSB RTL8C GEMIN8 RAB10 LOC101929144 LOC389906 ALB NRBF2 VMA21 TTC3 ARMCX5 BBS5 ZMYM5 PEAK1 SKIL HDDC2 SPPL3 GAPVD1 PACS2 PAWR
ARL8B RHOT1 ATP7B PHF23 SLC25A22 AHNAK TAF1B ZNF212 SNX25 PDCD2 NSMAF JHY CD276 PLA2R1 PGM2 MAGI2-IT1 ALS2 RBSN NFATC2IP ST6GALNAC5 PARD3B ZFYVE21 VSIG10 NOL4L ATP11A-AS1
NPW NSD3 SMAP2 KRTAP1-5 RDH13 FTL KARS1 RILPL1 FBXW2 LRRC57 ZNF880 SREK1 KIAA1586 LONRF1 TMT1B DPP8 PARS2 QSOX2 INO80 KCMF1 ACSL1 CSNK1G3 NDEL1 ARHGEF12 DOCK7
VPS53 ZBED5 NCBP3 ITPR2 BPTF SLC24A1 PARVA ZFP62 INHBC ENAH RESF1 BAIAP2L1 EML5 ZCCHC17 CBFA2T2 ENOX1 SRP72 RRAGD CCDC102A ZMYND11 SLC38A7 SMARCD2 KRT18 PPARA LACTB
PSMC2 SLC15A4 PIK3C3 SLC35B2 LINC00102 MED31 UBE2G1 AHCYL2 SEC31A RPS20 VIRMA KLHL21 RFNG TRIM47 ZSCAN25 USF3 CNOT4 ARID3B LOC101929473 RRS1-DT SPG11 WDR20 CREBBP SPNS1 SLC14A1
APPBP2 MIR570HG LOC100506667 AFAP1 PCAT6 POMZP3 ANXA3 TAMALIN-AS1 CNBP MYH7 PTPN4 PTGR3 METTL1 CCDC68 ACTR1B ANO6 PATJ KIF13A ATP6V1B1 FAT3 C1orf216 BRD3 DENND10 ADGRG4 PDE4DIP
GSKIP ADAT1 MAP3K9 LOC643201 UBE4A RAB11FIP5 HCG18 MTR BLZF1 RPL6 OIP5-AS1 GGA1 PSME4 CAPN7 TM9SF1 SON GRSF1 KIF21A DUSP23 ZNF252P RNF141 URI1 EVA1C VWDE TARS3
SLC25A46 CLCN4 CASK ABCA2 SPAG9 LINC01091 MOSPD2 OBSL1 LOC729083 TYSND1 LGALS8 DROSHA MON1B NUTM2B-AS1 TXNL1 PDE8A PBRM1 CPM SATB2 TCAIM LOC284561 CAMSAP1 BMAL2 HERC2 INPP4A
TMTC1 STK38 TIMM10B ANO10 ZHX3 FARP1 NME6 SYCE3 KIAA1191 RP9 CIAO1 KRIT1 NPAS3 SLC25A43 POLR3D MRPL3 CCDC88C NOTCH1 RPL37 ADSS2 WDR82 FBXO21 SAMD12 CDS1 KAT2A
LILRB4 NRF1 GFM1 OMD PSMF1 CD24 MED24 BZW1 KLHL5 DAAM1 OTULIN ECHDC2 FOXN2 CUTC ACTL9 QRSL1 DIO1 RPS18 LOC729732 HERC1 ZSCAN12P1 TOMM70 MSL2 SLC22A13 THOC2

Down-regulated or lower (300):
C22orf15 EXOC3L2 TLR10 CR2 FAM184B IGHMBP2 CNGB3 LY6D CXCR1 CPED1 FAM170B-AS1 OFCC1 LOC100506071 FUT6 ARSL LGALS4 IL23R LOC283693 MAMDC2-AS1 STPG2 GCK GABRA4 CNTLN FBXL21P WFDC10A
GAD2 KLHL3 OSBPL6 TRIM55 LAIR1 AMZ1 NPY2R CASC2 VWA8-AS1 ART5 LOC100128185 MYLK SLIT1 SERPINB6 ARSB PCDH17 BAIAP3 TCL1A ABCA9 DHRS9 RAB36 SLC4A1 DEFB119 STK32A ANKRD44
GBP6 LINC00491 TNR NTRK3 CCDC169 NEK3 DNAJB13 ANK1 ASMTL-AS1 CPEB2-DT MN1 ABCC9 LOC101927587 SCRG1 TRAF3IP3 PIEZO2 CLPS CHSY3 STAT5B ADAM29 CENPF CEACAM7 LOC440028 LOC100505851 PATE1
SLC43A3 CYP3A7 LOC100130264 IQGAP3 FAXC DEFB118 KCNH5 LOC149684 SH3RF2 AKAP12 NPR2 ETV5 LINC01121 CCDC197 OSER1-DT MROH7 LGALS14 ZEB1 LOC100288490 KCNE2 TTC41P P2RY12 CACNA1E LOC388456 TOX3
DRC3 SHOX2 IGLV1-40 SLC7A3 FOXP2 UCN3 LINC00486 FKSG49 MS4A7 LOC728099 CCDC110 CLRN1 PRDM2 CDC14B RBM33 SPATA16 DDR1-DT CD300LB ALOX15B CEACAM4 ATP10A POU6F2 CFAP91 SFTA3 LOC285889
ATP10D PDZD2 LOC100506457 SLC4A10 DGCR7 BNC2 CSN1S2AP N4BP2L1 CCDC30 GFI1B DLGAP2 NLRP5 SRRM4 MUC5B DCAF4L1 TSC22D1-AS1 TRAF1 ESCO2 ATP1A2 SNCAIP GREM2 AIF1 GPR173 CENPA ARHGEF7-AS2
KCNB2 NAP1L4 CCDC181 PITRM1-AS1 NXPE4 CDC27 TMEM247 XAGE-4 EZH1 ZNF660 CIMIP2C STRC CSMD2 CCDC144CP NOSTRIN HDHD5 BUB1 LOC101929504 TAGAP C1orf115 PIANP CADPS LINC00470 LOC145845 ASB4
PPM1A FAM13A FGF4 H3C8 FBLN1 GPR15LG LOC100507065 LOC389199 TYRO3P CRMA GP1BA GNG4 PAPPA2 TEX41 RORA AKAP14 KALRN PDE4D RHOXF1 TUB STXBP6 ZNF542P HCN1 BEST3 LOC100630918
AVPR1B GLRB LINC00320 OPRK1 ADAM5 ADAM20 MIR99AHG LOC101927478 RGS1 KRTAP19-3 TLL2 TUSC7 POM121L12 SHMT1 TF FLJ46875 SH2D1B KIAA1654 SPATA22 PPIA PNLIPRP2 ZC3H12B DNM1P41 SYN2 BIN1
KRT33B NTS GIP SERPINB11 LINC01561 SMCP CBLL2 FCRL2 ZNF397 LOC388780 LOC101929073 FNDC9 DKFZP547L112 LILRA6 PCDH20 CASP10 THEM5 DRD2 NPSR1-AS1 ODAPH AFG1L NCF4 LOC100132025 CNTN1 ARAP2
FLJ34521 SCN9A TCF20 ATCAY PRSS33 SH3PXD2A-AS1 LOC101928495 ZNF333 GIMAP1 ESRRG ADAM12 ATE1 FHAD1 KRT34 STKLD1 POLR1HASP NETO1 ZNF721 CHST5 IGF2BP3 ZMYND10 MYF5 C7orf57 H3C3 PCSK4
AKT2 SLC30A8 TBX5-AS1 SV2C LOC100289333 GRK2 MS4A6A MAPK12 SST ADAD1 ZNF81 LINC01260 PLA2G12B LRRC40 CSF1R NR6A1 ADAMTS9-AS2 TMEM132D LOC728175 MTMR7 ODAM FGD2 LINC00567 KRT38 SNX32

Set: ABL1_knockdown_144_GSE31912
Study: GSE31912
